Organism: Homo sapiens
Source: Harmonizome dataset CMAP Signatures of Differentially Expressed Genes for Small Molecules
Set type: small molecule perturbation
Association: gene-small molecule associations by differential expression of gene following small molecule perturbation
Measurement: gene expression by microarray

Increased expression (98):
KRIT1, SBNO2, TSC22D3, TMEM70, ASB13, SUGP1, ATP13A2, ISCA1, CEP41, P2RY6, CHKA, ZNF783, CEP164, RBFOX2, DNAL4, ZNF665, RAB33A, APOC1, PDLIM7, PRKCI, SOX15, SCML1, BHLHE41, ANKS1A, GUSBP3,
STAM2, ZMYM2, PAQR3, DLGAP4, CILK1, PAFAH2, KAT2A, ZNF609, INO80B, ACAD10, CRIM1, ALDH3A2, ING1, BCKDHB, S100A11, RNFT1, QTRT1, GCAT, STK11, RTL10, BMP2, RPL13P5, CEMIP2, ACOX1, DNAJB4,
SNAPC3, MRPL44, GSTCD, SLC25A44, ACOT11, ATF6B, TSC22D1, L2HGDH, RPS2, SLC16A4, PTTG3P, LILRB3, PHACTR1, MIIP, CLCN3, RWDD3, MTCL2, LSM14B, MCM9, CDC42EP4, PRDX2, SNTB1, CPSF4, GPR20, SLC6A13,
VPS33A, ERAP2, AAMDC, EMD, CDC42, FAM3A, MORC2, XKR8, RNF41, AHR, OXLD1, HSPA4, ZC4H2, FDPS, MYO1C, CDR2L, CCS, DST, BCL2L13, APOBEC3C, PQBP1, EEF1D, RECK

Decreased expression (99):
- PGM3 (phosphoglucomutase 3)
- BAHD1 (bromo adjacent homology domain containing 1)
- ATG4A (autophagy related 4A cysteine peptidase)
- CIDEC (cell death inducing DFFA like effector c)
- CD320 (CD320 molecule)
- MDM4 (MDM4 regulator of p53)
- LY6E (lymphocyte antigen 6 family member E)
- VSIG4 (V-set and immunoglobulin domain containing 4)
- TMEM242 (transmembrane protein 242)
- ZNF813 (zinc finger protein 813)
- FAM184A (family with sequence similarity 184 member A)
- ZNF197 (zinc finger protein 197)
- TST (thiosulfate sulfurtransferase)
- ACP3 (acid phosphatase 3)
- MOCS3 (molybdenum cofactor synthesis 3)
- SLC39A7 (solute carrier family 39 member 7)
- S1PR4 (sphingosine-1-phosphate receptor 4)
- XYLT2 (xylosyltransferase 2)
- STX5 (syntaxin 5)
- WT1-AS (WT1 antisense RNA)
- ZFYVE21 (zinc finger FYVE-type containing 21)
- RPP38 (ribonuclease P/MRP subunit p38)
- ARID5A (AT-rich interaction domain 5A)
- RPL23AP32 (ribosomal protein L23a pseudogene 32)
- STIMATE (STIM activating enhancer)
- SHPK (sedoheptulokinase)
- CHMP6 (charged multivesicular body protein 6)
- TAOK1 (TAO kinase 1)
- IFI30 (IFI30 lysosomal thiol reductase)
- PHC1 (polyhomeotic homolog 1)
- CD82 (CD82 molecule)
- COL15A1 (collagen type XV alpha 1 chain)
- IL4R (interleukin 4 receptor)
- GTF2IRD1 (GTF2I repeat domain containing 1)
- SPATA20 (spermatogenesis associated 20)
- IPPK (inositol-pentakisphosphate 2-kinase)
- PIAS3 (protein inhibitor of activated STAT 3)
- CHST2 (carbohydrate sulfotransferase 2)
- ZDHHC18 (zDHHC palmitoyltransferase 18)
- OAS3 (2'-5'-oligoadenylate synthetase 3)
- PRKCZ (protein kinase C zeta)
- LY96 (lymphocyte antigen 96)
- ZNF215 (zinc finger protein 215)
- BAP1 (BRCA1 associated deubiquitinase 1)
- ABHD17B (abhydrolase domain containing 17B, depalmitoylase)
- RRS1 (regulator of ribosome synthesis 1)
- NUDT2 (nudix hydrolase 2)
- RNPEPL1 (arginyl aminopeptidase like 1)
- SNHG20 (small nucleolar RNA host gene 20)
- LIMD2 (LIM domain containing 2)
- PIM1 (Pim-1 proto-oncogene, serine/threonine kinase)
- TEC (tec protein tyrosine kinase)
- C22orf46P (chromosome 22 open reading frame 46, pseudogene)
- SLC9A1 (solute carrier family 9 member A1)
- ZNF10 (zinc finger protein 10)
- IFI44L (interferon induced protein 44 like)
- ZNF571 (zinc finger protein 571)
- FAM204A (family with sequence similarity 204 member A)
- TSPAN32 (tetraspanin 32)
- MPI (mannose phosphate isomerase)
- TEDC2 (tubulin epsilon and delta complex 2)
- FPGS (folylpolyglutamate synthase)
- GSTM2 (glutathione S-transferase mu 2)
- RNF122 (ring finger protein 122)
- IFT81 (intraflagellar transport 81)
- ZNF747 (zinc finger protein 747)
- DNAJB2 (DnaJ heat shock protein family (Hsp40) member B2)
- IPO8 (importin 8)
- FGGY (FGGY carbohydrate kinase domain containing)
- MATK (megakaryocyte-associated tyrosine kinase)
- ZDHHC11 (zDHHC palmitoyltransferase 11)
- H2BC10 (H2B clustered histone 10)
- LRFN4 (leucine rich repeat and fibronectin type III domain containing 4)
- CCDC69 (coiled-coil domain containing 69)
- MINDY3 (MINDY lysine 48 deubiquitinase 3)
- RABL6 (RAB, member RAS oncogene family like 6)
- PLPPR3 (phospholipid phosphatase related 3)
- ENTPD7 (ectonucleoside triphosphate diphosphohydrolase 7)
- IL24 (interleukin 24)
- ICAM4 (intercellular adhesion molecule 4 (Landsteiner-Wiener blood group))
- PCYT2 (phosphate cytidylyltransferase 2, ethanolamine)
- APOO (apolipoprotein O)
- KANSL1L (KAT8 regulatory NSL complex subunit 1 like)
- PLTP (phospholipid transfer protein)
- UBE2L6 (ubiquitin conjugating enzyme E2 L6)
- OLR1 (oxidized low density lipoprotein receptor 1)
- RHBDF1 (rhomboid 5 homolog 1)
- ARMC7 (armadillo repeat containing 7)
- TRAF1 (TNF receptor associated factor 1)
- APOLD1 (apolipoprotein L domain containing 1)
- PEX13 (peroxisomal biogenesis factor 13)
- CENPT (centromere protein T)
- CCL2 (C-C motif chemokine ligand 2)
- ERMAP (erythroblast membrane associated protein (Scianna blood group))
- PTCD1 (pentatricopeptide repeat domain 1)
- ZMYM3 (zinc finger MYM-type containing 3)
- KIAA0319L (KIAA0319 like)
- C5AR1 (complement C5a receptor 1)
- METTL8 (methyltransferase 8, tRNA N3-cytidine)

Gene set: mefenamic acid-1863
